Organism: Homo sapiens
Source: Enrichr library LINCS L1000 Chem Pert
Set type: genes differentially expressed after treatment with a drug or compound
Resource: https://clue.io/

Up-regulated or higher (17):
ADRA1A, AP1M2, APEH, APOA1, ATAD2, B9D2, CLN3, ERLIN1, FAM149B1, KIF18B, LILRB3, ZNF783, ZNF79, ZNF91, ZNHIT6, ZSCAN18, ZSCAN2

Down-regulated or lower (12):
- ASPN (asporin)
- ATP2B2 (ATPase plasma membrane Ca2+ transporting 2)
- CYP1A2 (cytochrome P450 family 1 subfamily A member 2)
- GATA2 (GATA binding protein 2)
- NPEPL1 (aminopeptidase like 1)
- OSBPL7 (oxysterol binding protein like 7)
- PPP1R14B (protein phosphatase 1 regulatory inhibitor subunit 14B)
- REEP4 (receptor accessory protein 4)
- RPA1 (replication protein A1)
- RREB1 (ras responsive element binding protein 1)
- SOX11 (SRY-box transcription factor 11)
- SRC (SRC proto-oncogene, non-receptor tyrosine kinase)

Gene list: CPC003 PC3 24H-gs39783-10.0
